AE-95-HR68_0.01uM
Homo sapiens, Harmonizome dataset NIBR DRUG-seq U2OS MoA Box Gene Expression Profiles

Dose=0.01uM, AdipoRon, Adiponectin Receptor 1 (ADIPOR1) and Adiponectin Receptor 2 (ADIPOR2) Agonist. targeting ADIPOR1, ADIPOR2 (Novartis, 16307093)

Link: https://pubchem.ncbi.nlm.nih.gov/compound/16307093
Set type: drug perturbation
Association: gene-drug perturbation associations by differential expression of gene following drug perturbation
Measurement: gene expression by RNA-seq

Increased expression (3):
APRT, OVOL1, VAPA
